Set: BRD-K50149147
Species: Homo sapiens
Database: Harmonizome dataset LINCS L1000 CMAP Chemical Perturbation Consensus Signatures
Set type: small molecule perturbation
Association: gene-small molecule associations by differential expression of gene following small molecule perturbation
Measurement: gene expression by L1000 assay

Increased expression (194):
KCTD3, PHACTR2, SEZ6L, TCP10L3, RASSF2, P3H2, NR5A2, ASTN1, SLC9A2, IGF2BP2, APP, ITGB1, PTPRZ1, COL9A2, C22orf46P, GLOD4, TMEM147-AS1, CD4, MAP1B, NFATC1, ZZEF1, TTC19, CDON, FUBP3, ALPL,
PPARGC1A, KCNK3, CHST11, TRA2B, EXT1, CDH2, CCL23, EN1, NCOR1, ADGRL1, RIN3, F12, ACTMAP, ATXN7L3B, CD36, DTNA, F8, GOSR1, APOBEC3B, CDC7, ADGRL4, EP300, EMILIN2, PXDN, INPP5K,
SFPQ, CACNA2D1, LIN28A, USP10, ITPRID2, UST, SMCO4, TUG1, UTF1, GAST, NLGN3, HNRNPA2B1, MAGEC3, ENOSF1, PAFAH1B1, PLEKHB1, NBR1, ENAH, KAT2B, SYNPO, GIT2, PIGR, ANGPT2, COL5A3, C6orf62,
SACS, HAS2, TGFB2, DIAPH2, ZEB1, DMXL2, GBE1, SLITRK3, MMP20, ADNP2, MT1H, EPHX2, ZNF146, FAM234B, DENND2A, S100A7, STEAP1B, CBLIF, GREM2, TIMP4, TMEM131L, PLXNB2, YLPM1, DRD3, GSTA1,
MSN, NUP50, HNRNPU, SLC29A1, IGFBP4, CAV2, MYH9, CASD1, WWOX, MT1HL1, PIWIL2, MGAM, OTUD7B, DYSF, PACSIN2, NR4A2, KLHDC8A, TADA2A, HOXB8, KDM6B, SEC63, SEC14L1P1, CNNM1, FST, NEFH,
ACHE, ATP1A2, CILK1, KIF16B, ERBIN, SH2B3, SLC4A4, ZNF573, PLA2G3, VCL, C1RL, KLF15, PDGFD, DDX21, CNTRL, OPRPN, MAP3K1, SEC23B, AFF1, CRISP2, TAF1B, SLITRK5, DENND5B, CMA1, HS3ST3B1,
CAMSAP2, CBS, NAP1L2, KRT12, INSRR, APOBEC3A, ST3GAL1, RO60, DPYD, WLS, FGF4, ECE1, NSUN6, TOR1AIP1, LOC202181, GRAMD1B, P2RX6, MAGEA11, DDX17, HK3, CNGA1, WDR1, FOXE1, KCNH1, UFM1,
KRT14, GPR63, CFP, FKBP1A, LPP, HNRNPH1, TACC1, CTDNEP1, NRXN2, MGST2, CD1B, DXO, PSME4, NACC2, FCN2, LMO1, IQSEC2, CEP170, PDSS2

Decreased expression (232):
CBR1, HSP90B2P, ITGB5, RAE1, STK25, STX1A, NDUFA3, COPS8, ELOB, NDUFA10, NUP62, ARHGEF5, RPL29, BLCAP, RNF185, ATP5MC1, EMX2, FASTKD2, COMMD9, RTF2, BDH1, SP110, ATP5MG, DCUN1D2, TRAPPC6A,
GTF3C3, PPP1R7, CLDN3, PHB1, ZNF133, RASSF7, PAX8, SLC35H1, EI24, FMR1, CRLF1, NDUFB8, TALDO1, C8orf44, FKBP1B, TRIM48, MFF, ATP7B, AOC1, DDN, NELFCD, LAMTOR2, TFPT, RAB40B, CEL,
SNRPD2, TMEM242, ZNF224, LAMP5, TINAGL1, SAMD9, MRPL44, CAMLG, FUZ, DUSP4, ATP5PO, DTYMK, UBE2V1, SFRP4, CD70, HTR2B, NDUFB3, RCN2, ST14, CALHM2, RAMP1, TFAP2A, WNT2, TPM3, BHLHE41,
RIMBP2, TMEM140, NDUFS3, HOXA11, EIF4E2, CCL20, ARL6IP5, NT5E, PSME1, HTR1E, IFT25, KLF5, PGR, CACNG3, CTNNBL1, POLR2L, ASPN, RPL19, PELO, ADCY9, PEX11B, RPL35A, SCN3B, PPP1R16B, ETS2,
HSD17B12, PDE4DIP, PDYN, TFCP2, C2CD2L, TMEM11, CLDN10, HOXC4, CDR1, RAD9A, ZNF195, POLE3, OGG1, KIF5A, GABPB1, PDCD6, TPPP, NDUFA1, PASK, SS18L2, EDEM2, ARPP21, ATP5MF, NME5, RPS19,
CDK5RAP1, EZH2, SPATA2, CSNK1G1, ZNF816, LY86, UQCRQ, PAFAH1B3, SMIM8, CHMP2A, ZFP36L2, MCF2L, RAB5IF, PRR5L, PRSS22, PQBP1, PSMD13, FARP2, NENF, KIF3A, PAQR4, PMS2P5, THAP3, PRY, ERG28,
RPL15, RPS3, ICAM3, PRDX4, DEFB1, MMP14, HNRNPF, TDRD3, RTP4, FGD6, HINT1, SLC44A4, POP7, CEACAM1, HMGB3, STXBP6, NDUFB7, ZNF277, ZNHIT3, MTFR1, LRRC42, TM2D1, IFT52, SLC25A38, MXRA7,
PAX2, COPS5, FLT4, HOXC5, GUCY1B1, TMEM258, NDUFB11, EED, PRSS21, SPTBN2, ZNF124, DEPDC1B, CCDC30, ZNHIT1, WT1-AS, LIG1, COL10A1, C1orf174, SLIRP, UNC93B1, ANAPC5, CPNE1, RPL35, MUC5B, CASP4,
APOL2, NQO1, TMA7, CLEC11A, PLEKHG3, CRTAM, ANAPC15, POLR2G, AKR1C3, SCAND2P, PRKD2, COPS7B, DYNLRB1, COX5B, KLK6, MYL3, DLGAP2, MAP6D1, P2RX5, OSBPL3, CEACAM5, ABHD11, ZSCAN16, POLR2J, ST18,
UVRAG, TMEM62, ZFTRAF1, MPZL1, MYCNOS, STK16, COG4
